Gene list: GSE154464_0_v_2_cdk6_mouse
Species: Mus musculus (genes given as human orthologs)
Database: Harmonizome dataset RummaGEO Gene Perturbation Signatures
Description: rna seq hpclsk bcrablp210 cdk6 wt replicate strain background c57bl/6n haematopoetic stem/progenitor cells /variation transformed vs rna seq hpclsk cdk6 ko replicate strain background c57bl/6n haematopoetic stem/progenitor cells /variation untransformed (RummaGEO, )
Study: GSE154464
Link: https://rummageo.com/term-search?q=GSE154464
Set type: gene perturbation
Association: gene-gene perturbation associations by differential expression of genes across RNA-seq samples from NCBI GEO
Measurement: gene expression by RNA-seq

Decreased expression (707):
AAK1, ABCA2, ABTB1, ACAP3, ACSL4, ACTN3, ADAM8, ADAMTS10, ADAMTS5, ADAMTSL1, ADCYAP1R1, ADGRG3, ADGRG6, ADORA2A, ADORA2B, AEN, AGER, AIRIM, AKAP8L, AKT1, AKT3, ALPK2, AMER1, AMIGO2, ANAPC4,
ANKRD16, ANKS3, ANXA11, AP1S3, AP4B1, APBB3, APOBR, AQP9, ARAP3, AREG, ARFGEF3, ARGLU1, ARHGAP25, ARHGAP30, ARHGAP5, ARHGEF25, ARID3B, ARID4B, ARL4C, ARL8A, ARMCX1, ARNT2, ASB2, ATAT1, ATG2A,
ATG9A, ATP2A3, ATP6V0A1, ATXN2, AVIL, AXL, B3GNT5, B4GALT5, BACE2, BAZ2A, BBC3, BCAR3, BCL2, BCL2L1, BFSP2, BGLAP, BHLHE40, BLCAP, BLM, BPIFC, BRD3, BRMS1L, BSPRY, BTNL9, C11orf87,
C3orf18, C5orf24, C5orf34, CA12, CABLES2, CALCA, CAMK2G, CAMKK1, CAMSAP1, CAPN8, CARD19, CASP3, CBFA2T3, CBX7, CCAR1, CCDC88B, CCN3, CCNG1, CCNL2, CCR1, CD200R1, CD300LF, CD37, CD53, CD9,
CDC42BPA, CDH24, CDH3, CDK6, CDKN1A, CDKN2B, CDR2, CEACAM16, CELF1, CENATAC, CENPC, CEP170B, CERS4, CFAP54, CHD5, CHKB, CHRNB1, CIP2A, CISH, CITED2, CLDND1, CLINT1, CLIP2, CLK2, CLN3,
CNEP1R1, CNOT6, COL14A1, COL15A1, COL24A1, CORO2A, COX6B2, CPNE2, CREBZF, CRHBP, CRIP1, CRIP2, CRISP1, CRTC1, CSF1, CSF2RB, CSK, CSNK1G1, CUEDC1, CYP11A1, CYP4F22, DAPP1, DCAF1, DCAF12, DCBLD2,
DCUN1D3, DDB2, DDHD2, DDIT4, DDX6, DENND3, DENND4A, DENND6B, DIAPH1, DIP2A, DKKL1, DMD, DMPK, DMTF1, DMWD, DNAJC6, DOCK10, DOCK4, DOCK5, DOT1L, DST, DTNBP1, DTX3, DUSP18, DUSP4,
DUSP5, DVL1, DYNC1LI2, DYRK1B, EEA1, EHBP1, EIF4G3, ELAPOR2, ELK1, ELL, ELMO2, ELOVL7, EME2, ENAH, ENPP4, ENTR1, EPB41L4B, EPG5, EPM2AIP1, ERCC5, ERI2, ERO1A, ESPNL, ESRRA, ESYT2,
ETV5, EYA2, F2R, F2RL2, FAAH, FAM193B, FAM199X, FAM89A, FAM8A1, FANCB, FBXL18, FBXO28, FBXO9, FCHSD1, FGD3, FLNB, FLT3LG, FNDC3A, FOSL1, FOXO6, FRMD4A, FRMPD1, FSTL5, FURIN, FXR2,
FXYD1, FXYD4, FYN, FZD4, G2E3, GABBR1, GALNT14, GALNT3, GALNT6, GARNL3, GATA2, GCLC, GCNT1, GDF11, GDI1, GFOD1, GGA3, GGTA1, GIGYF1, GIMAP8, GJA5, GLS, GNA11, GNL3, GNPDA2,
GOLGA1, GOLM2, GPAT3, GPD2, GPR171, GPR174, GPR34, GPR55, GPSM2, GRB7, GRIK5, GTPBP2, GTSE1, HAO1, HAVCR2, HDC, HEATR5A, HECA, HECTD1, HELLS, HGF, HGFAC, HMCES, HNRNPH1, HPN,
HRC, HTR7, HYCC1, IER5, IFFO1, IGFBP7, IKZF4, IL10RA, IL13, IL18R1, IL18RAP, IL6, INKA2, INSYN1, IPO4, IREB2, ITGA3, ITGA5, ITGAV, ITK, ITSN2, IZUMO4, JMJD4, KCND3, KCNK5,
KCNMB1, KCNN4, KCNQ5, KCTD11, KCTD13, KCTD9, KHDC4, KIAA2012, KIF20B, KIF21B, KIFBP, KLC1, KLC3, KLF6, KLF8, KLHL18, KLHL42, KLHL6, KMT2B, KRAS, KRI1, LAMA5, LAMB3, LAT, LAT2,
LAX1, LDB1, LENG8, LEPR, LGALS1, LGALS4, LIF, LIG4, LIME1, LMNTD2, LPAR6, LPP, LRIF1, LRP12, LRRC20, LRRC32, LRRC66, LRRC8C, LRRFIP1, LUC7L2, LUC7L3, LY6G5B, LYPD6B, MAFG, MALT1,
MAML2, MAN2A2, MAP2K7, MAP4, MAPK8IP3, MARCHF8, MARCHF9, MARVELD2, MAST3, MAU2, MBD2, MED12L, MED24, METAP1D, METRNL, METTL25B, MFGE8, MICAL1, MIIP, MINDY1, MLLT6, MMS19, MTAP, MTDH, MTFMT,
MUC20, MYEF2, MYH9, MYO10, MYO1C, MYO1G, MYO6, NABP1, NBR1, NCAPG, NCK2, NCKAP1, NDOR1, NDST2, NEDD4L, NEK6, NEURL4, NFATC2, NGLY1, NIBAN1, NIPAL3, NKX3-1, NLRC3, NMUR1, NOP56,
NQO1, NRBP2, NRSN2, NT5C3A, NT5E, NUDT7, NUP88, OGA, OGT, OR52H1, OSBPL3, OSBPL5, OTUD7B, PABPN1, PALM2AKAP2, PAPSS2, PATJ, PCGF3, PCMT1, PCOLCE2, PDCD1LG2, PDE1B, PDE3B, PDK3, PDLIM5,
PDLIM7, PECAM1, PF4, PFAS, PHF20L1, PHLDA3, PI4K2B, PIDD1, PIF1, PIGR, PIK3CD, PKP2, PLB1, PLEC, PLEK, PLEKHA5, PLK3, PLP2, PLSCR4, PLXDC2, PNMA8C, PNPLA6, PODXL, POLH, POLK,
PPCDC, PPM1J, PPOX, PPP1R12A, PPP1R13B, PPP1R15A, PPP1R37, PPP1R9A, PREPL, PRICKLE3, PRKAA1, PRKAG1, PRKCA, PRKD2, PRRC2C, PRTG, PRUNE2, PSME4, PSRC1, PTGER3, PTGIR, PTGR3, PTGS2, PTPN23, PTPN3,
PTPN9, PURA, QPRT, RAB11FIP2, RAB19, RAB27B, RAB2B, RAB37, RAB44, RABEP1, RAP1GAP, RAPGEF3, RASA1, RASGRF2, RASL11A, RASSF6, RB1, RBM25, RBM5, RBPMS2, RC3H2, RCAN3, RCSD1, RELT, REPS1,
RETNLB, REXO2, REXO5, RFX1, RFX7, RGL2, RGP1, RGS1, RHBDF2, RHEBL1, RHOBTB1, RHOF, RHOT2, RIC8A, RIF1, RINL, RMC1, RNF123, RNF141, RNF40, RPGRIP1, RSRP1, RSU1, RTEL1, S100A6,
S100PBP, S1PR4, SAFB2, SAG, SBF1, SCAI, SEC11C, SEC24C, SELENOI, SELENOW, SEPTIN1, SERINC1, SERPINE1, SESN2, SETD7, SFI1, SFSWAP, SFXN3, SGCB, SHISA4, SHPRH, SIDT2, SIPA1L1, SIX6, SKIC2,
SLC14A1, SLC1A5, SLC20A1, SLC22A23, SLC23A2, SLC26A3, SLC2A3, SLC2A6, SLC35D1, SLC37A3, SLC38A1, SLC39A4, SLC39A6, SLC3A2, SLC48A1, SLC52A3, SLC6A4, SLC6A9, SLC7A4, SLC9A9, SLCO2B1, SLPI, SMUG1, SNAPC3, SNAPC4,
SNRNP70, SNUPN, SNX32, SOAT2, SOCS1, SOCS2, SORBS1, SORCS1, SORD, SOS1, SOX7, SPAG5, SPAG9, SPINT2, SQSTM1, SREK1, SRPK1, SRRM2, SRSF11, ST6GAL1, STAP1, STK32A, STK38, STK4, STON1,
STXBP6, STYK1, SUGP2, SV2C, SWAP70, SYTL3, TAFA3, TAGLN2, TAL1, TARM1, TAX1BP1, TBC1D10C, TBC1D2, TBC1D22B, TBCE, TBCEL, TCF25, TEC, TECPR1, TEF, TET3, TEX9, TGFB3, THOC1, THY1,
TIAM1, TIAM2, TJP1, TJP2, TKTL1, TMC8, TMEM181, TMEM43, TMEM63B, TMEM64, TMPPE, TNFAIP8, TNFRSF10B, TNFRSF18, TNFSF11, TNPO2, TNRC6A, TOB2, TOM1L2, TOP2B, TOR4A, TP53I13, TP53INP1, TRAM1L1, TRAPPC14,
TRIB3, TRIM39, TRIP12, TRPV2, TSHZ1, TTBK2, TTC39B, TTLL3, TTLL7, TUBA8, TVP23A, UBA6, UBP1, UBR3, UBXN2A, UBXN4, ULBP1, ULK1, UNC45A, UNKL, UPF1, UPP1, USP18, USP40, USP46,
USP6NL, VASH1, VAT1L, VEGFC, VPS37B, VPS39, WDR1, WDR47, WDR6, WWP2, XBP1, YPEL4, YWHAG, ZBTB26, ZC3H6, ZC3H7A, ZDHHC18, ZFAND6, ZFC3H1, ZFP57, ZFR2, ZFYVE16, ZMAT3, ZNF207, ZNF322,
ZNF329, ZNF397, ZNF579, ZNF638, ZNF692, ZNF804A, ZSWIM8
